mesoridazine
Homo sapiens, DSigDB

Evidence: expression signature from Connectivity Map microarrays

Down in HL60 cells (2):
BCLAF1 G3BP2
